EEF1D
Homo sapiens, CM4AI KOLF21J CRISPRi Gene Perturbation Atlas, Harmonizome

Up-regulated genes (291):
AAK1, ABCA10, ABCG2, ACTA1, ADAM29, ADAMTS9, ADAMTSL5, ADGRA1, ADH1C, ADRA1B, ADRA2A, AEBP1, AGAP2, ALG10B, ALOX15B, ANKRD49, APBA1, APOB, APOBEC1, APOC4, AQP7, ARID3A, ARMCX1, ASPH, B3GALT2,
BCAR3, C11orf86, C17orf78, C1orf146, C1QL2, C1QTNF9, C2CD4A, C2orf78, C3, C3orf80, C4orf17, C6orf132, CACNA1I, CACNG1, CACNG2, CALR3, CATSPERZ, CBFA2T3, CBY3, CCDC175, CCDC177, CCL25, CD160, CD300A, CDKN2B,
CFAP45, CFAP61, CFHR4, CHAMP1, CHRNB3, CIB3, CLEC18C, CLIP4, CLUL1, CNP, COASY, COL19A1, COL21A1, COXFA4L2, CPED1, CPLANE2, CPLX3, CRADD, CTRB2, CTSS, CXCR4, CYBB, CYP1A1, CYP26A1, CYP26C1,
CYP2C19, CYP51A1, DGCR6L, DHRS9, DHX29, DQX1, DUSP29, ECM1, EEF1G, EFCAB9, EGFL6, EMC1, ERICH6B, ERVFRD-1, ESR1, FAM120C, FAM131C, FAM153A, FAM167B, FAM81A, FAM86B2, FGF18, FGFBP1, FOXN2, FRRS1L,
FSCN2, FYB1, GALNTL5, GAS6, GBP4, GCNT3, GFI1B, GIP, GJD2, GLYATL3, GPBAR1, GPD1, GRAP, GREM1, GUCY1A1, GYS2, H2BC3, H3C14, HCLS1, HCN2, HLA-C, HLA-G, HOGA1, HRG, HS3ST5,
HSD11B1, HTR1B, IDUA, IL12A, IL16, IL1A, INCA1, INCENP, INSYN1, IRAG2, IRF7, ITK, KCNC2, KCNF1, KCNH1, KCNJ13, KCNJ4, KCNMB1, KCNN4, KCNS1, KCTD21, KEL, KLHL1, KLHL6, KLK4,
KRT222, LCN1, LGALS4, LPXN, LRRC19, LRRC74B, LST1, LUZP4, LY6G6C, LY6H, LYST, MANSC4, MAP1LC3B2, MED24, MEIG1, MEP1B, METTL5, MIEF2, MMRN2, MRC1, MRPL18, MS4A1, MS4A12, MSRB3, MTTP,
MYL10, MYLK4, MYO1E, MYOM2, NDUFB8, NGFR, NOG, NOX3, NTRK1, NTSR2, NWD1, OAZ3, OR10G3, OR4K1, OR51L1, OR56A4, OSR1, OVGP1, PAX5, PCDH12, PCDHB6, PCSK7, PDE6A, PEX11G, PGAM2,
PGBD4, PHOX2A, PIGS, PJA2, PLEKHM1, PLGLB1, PNMA5, POU2F3, PRDM6, PROB1, PROC, PROX1, PRRG4, PTCRA, PTP4A1, QNG1, RAB1B, RAD51D, RAP2C, RASL10A, RECK, RERG, RHCG, RHOV, RIOX1,
RNASE4, ROM1, RWDD1, RXFP1, SDR42E2, SDSL, SERINC4, SERPINB3, SFRP4, SH2D6, SIM1, SLC16A8, SLC24A5, SLC25A31, SLC25A41, SLC2A2, SLC30A2, SLC9B2, SMLR1, SNX4, SPAM1, SPINK1, SPMAP1, ST14, STMN4,
STOML3, STPG3, STRC, TAFA3, TBX15, TEX38, TG, THTPA, THYN1, TIPRL, TMEM184B, TMEM196, TMEM217, TMEM221, TMEM236, TMEM275, TMEM31, TMEM86A, TP63, TREH, TRIM7, TTC16, TTLL4, TUBA3D, TUBB1,
TXLNB, TXNDC8, UGT2B4, ULBP1, UNC45B, USO1, USP17L7, USP29, VCAM1, VSIG10L2, WFDC13, YIPF7, ZFP1, ZFP37, ZNF503, ZNF804B
